# MYC KD human GSE5823 sample 140

Organism: Homo sapiens
Source: Enrichr library Gene Perturbations from GEO
Set type: genes differentially expressed after knockdown, knockout, mutation or overexpression of the named gene
Resource: http://www.ncbi.nlm.nih.gov/geo/

Up-regulated or higher (384):
ERP44, BTBD1, KCNH8, DHX40, SPATS2, CASP7, ANK2, BRD9, MIR622, GPR88, TMSB4Y, SLC44A3, NCK2, ARMC12, IGFBP7, SLC15A1, KIAA1661, TMEM101, PGM2, AK2, EIF2D, CRCT1, MCEE, CUTA, TMEM9,
KCNJ6, TDRD9, TRIM65, MINAR1, RNF168, DCDC2, DPPA5, CC2D2B, FLJ40288, GUCA1A, ZBTB2, ZNF333, FNIP1, FAM171A1, FLJ25694, CYTIP, POFUT3, NKX1-1, H3C1, GABRA6, SLC25A26, FAM47A, FAM216B, FOS, GTSE1,
TMPRSS4, FOXD2-AS1, HCG9, SLC49A4, DLC1, RAX2, SURF4, FIBP, CFH, LOC388210, RAMP2, LOC100132891, OFD1, GLG1, KAZALD1, TMEM216, TIGAR, SNX20, CDC14B, EIF3G, ISL1, RXRB, HS3ST3A1, ATXN3, FGD4,
FCHO2, PMFBP1, GABRP, SACK1E, LOC100287241, SLC7A1, ING5, AGPAT1, EBPL, STK31, GEN1, D2HGDH, ST6GALNAC6, SLC16A4, MOCOS, RNF121, SLC22A23, MYO1B, LINC02716, LY6H, C8orf44, SERTAD4BP, KCNH6, CCT8L2, FAM224A,
RGR, SULT1C4, IFI44, NUDT22, SACK1H, HEMK2, IL17A, C11orf65, BTNL2, MRPS2, HMGN2, ZNF695, GLE1, NUDT16L1, VCY, FRMPD1, EGF, NUP62CL, C1ORF134, LOC100131496, FUS, ZNF257, TTC21B, ADAMTS20, GPN1,
PAXX, CYP2C19, MAP3K10, ACTC1, AVPR1A, PAPLN, NMUR2, GLB1L3, EPC2, CHN2, MUC1, CELA3B, VSIR, ATG14, LOC100288069, POLN, FFAR2, LOC100506037, STEAP2, TSSK3, SNORA72, UBL4B, NRIP2, RBX1, MUS81,
LOC441601, RAB5IF, SYCN, C19orf25, DOCK8, RAB1A, SLC25A23, IRF2BP1, WFDC9, ARF5, HSPA5, E2F8, WFDC2, BCDIN3D-AS1, UPB1, PYM1, TM9SF4, SREK1, OVOL2, SERPINB2, SLC25A5-AS1, SLCO1B1, KRTAP9-4, IGLV@, RPP25,
NTSR2, GALNT6, SUGP1, GABRA3, ZBTB34, CEP162, NHLH2, LOC729083, MYORG, MAX, H2AC14, LINC00467, CIC, RALB, SLC25A48, XAB2, SPATC1L, L1TD1, ECHDC1, TRIM69, ZNF667-AS1, DLK2, DONSON, TPSAB1, TEFM,
TECPR2, TASOR, TM4SF20, EIF4EBP3, MYBPC3, LOC101927359, PKD1, LEF1-AS1, TBC1D8, ARHGDIG, SLC24A2, TST, CCDC12, GHRLOS, CNTNAP2, LINC01013, RHPN2, RAB10, TAS2R3, RPL39L, EMC4, SHD, LINC00563, LINC00301, PODN,
TMEM26-AS1, MYG1, GUCY1B2, LOC100128361, TDRD5, ZNF581, LRRC41, ASRGL1, SLC39A7, PCP4, PCDHA5, AIF1, VGF, FTX, HS1BP3, H1-6, OR5P3, HOXB6, P2RY2, ANKRD18A, ZNF367, SUFU, SDHD, SRGAP2C, ESAM,
ARC, GJA9, LOC285812, NDUFC1, SKAP1, DR1, NEU1, AACSP1, ITK, PGAP4, NBPF8, FGFRL1, LOC399900, PDZD2, PTH2R, HOXC10, C16orf46, RTN4IP1, CAST, LOC100289251, ESM1, STAM-DT, IL6ST, MMP24OS, HLCS,
VEGFA, DIRC1, CALHM2, SHISA5, NUMA1, SYT6, PLAAT3, ACAT1, TMEM100, LOC100287037, PAIP2, GPAM, ARHGAP27P1, RPH3A, NOL3, RRAD, LOC728705, AUTS2, SMIM30, ZNF511, ARL8A, CAPN10, BUB1, TRAPPC14, SOX14,
HCAR3, OR2B6, PCGF5, C1QTNF9, PHF6, GPLD1, ZFP14, DHX8, XXYLT1, BCL2L2, TACC3, REXO1L1P, LINC01096, TPPP2, LINC00574, SPTA1, LOC730098, REEP5, APOB, RAC3, SUCLG2, KIF2C, DTWD2, ZNF843, LOC100128729,
CD53, ILF2, AKAP5, SPSB2, TMEM185A, GLIPR1L1, RGS10, HEXA-AS1, PDILT, PIDD1, SAAL1, SLC15A4, PRR23D2, SLC37A4, MRAS, STARD4, MIR210HG, SPAG1, SQOR, OR1D5, TYSND1, LOC149373, RPSA, TCP11, RPL36AL,
LOC100288685, SP140, MORN5, FAM117A, ADGRG4, CDCA3, EPM2A, HSD3B2, PNKP, FAM24B, FOXP4, UCHL5, LOC100508426, PRR15, MEIOB, LOC100130741, SLC10A3, STN1, NBPF1, LINC01343, USP51, BAIAP2-DT, NDP, TRIM42, SLC25A33,
HLA-G, SUSD6, TTLL10, GPT2, AFF2, NDUFA9, GRB10, ATP6V0C, HDAC10

Down-regulated or lower (216):
HCG27, CPA4, ATR, WNK4, LINC01393, ZNF117, TBC1D23, COQ8A, RNF182, NPY1R, LIMA1, RAB11A, JPT2, MYBBP1A, FAM78A, GAPDHS, REG3A, TATDN2, PRR19, UROS, LSM14B, SCN3B, VANGL2, LOC100128185, TENT2,
PRPSAP1, LOC101927851, CA4, PPP2R3B, TNFRSF10A-DT, IGFBP3, ZCWPW2, H2AC16, YJEFN3, AKAP19, RABGGTB, MYO1E, AMOTL1, RAB11FIP4, PROK1, F2RL2, LOC100287221, ADGRF4, GPR84, ARL13B, MIOX, LNPEP, LRFN3, HLA-DOA, SYNE4,
LOC283737, UTP3, MRI1, LOC114224, VAC14, SPMIP11, NOD1, PIP4P2, SGCD, DUS3L, CDRT4, LILRA4, LOC100293160, FOXO3, B3GNT1, CLC, RAB28, SSTR3, NAT14, DDRGK1, LOC728061, ELOA3P, SYT3, PRSS50, NAA10,
PTS, PRSS3P2, GORAB, LDHAL6B, TMT1A, R3HDM1, RMI1, BOLA1, HYI, PPP4R4, VWA8, PRKG1, GUCY1A2, WDR87, IRF2BPL, TMEM128, SNW1, LOC100131510, RCC2, PADI2, SLC30A1, TBC1D16, OR8D2, PROS1, NT5C3B,
BCCIP, LOC100507237, DNAJC16, COQ10A, ARMC1, TBX1, TAF1, DANCR, RASGRF2, DPP8, PHACTR2, FLJ30679, GMCL2, LOC100310756, SLC35E3, MRPS6, WDPCP, NNT-AS1, BMS1P1, KLK15, CDC20B, HOXA9, RRP7BP, RFPL2, LRP6,
PEX3, SCARF1, FCAR, KLRC4, IFI27L2, RRAGB, PSPC1, MAP4, ASCL3, TRABD, LINC01558, CARD8, LTO1, PYCARD, SGCE, GTF2I, ZDHHC5, CATR1, LOC400464, TCL1A, POMP, C2CD5, ANKRD10, MMP23B, NF2,
CYP2A6, SCNN1D, NTAN1, KIF14, LOC100506418, LOC646903, NOLC1, ASH2L, S100A4, PCDHB15, MMP17, HSD17B6, HCG2P7, EIF2A, IGHV4-31, DERL1, DDX4, TNFSF13, RUBCNL, KLHL23, BTN2A1, SSR4P1, TSHZ1, LEFTY2, TMEM161A,
CD81, LRAT, ARB2A, NOG, DCPH1, ZNF780B, ZNF197, GTF2H3, ZNF362, NDUFA8, LINC00628, C2orf76, BEND6, SFTPB, UBC, NOP10, BEND3, SMYD5, LOC653602, CDC42, NSUN5P1, SURF2, MED30, LOC100133130, RPS4XP6,
ENOPH1, C17orf100, MLNR, NAA15, C1orf52, SRRT, TUBA8, UNC50, GASK1A, CASKIN2, SLC30A2, COMMD9, COXFA4, TEX19, RAB27A, TRMT112

Study: GSE5823
